Gene set: LJP006 SKBR3 24H-AZD-7762-0.37
Species: Homo sapiens
Database: Enrichr library LINCS L1000 Chem Pert
Set type: genes differentially expressed after treatment with a drug or compound
Resource: https://clue.io/

Up-regulated or higher (83):
- ABAT (4-aminobutyrate aminotransferase)
- ACAT2 (acetyl-CoA acetyltransferase 2)
- ADAMDEC1 (ADAM like decysin 1)
- AQP9 (aquaporin 9)
- ATP2B1 (ATPase plasma membrane Ca2+ transporting 1)
- AURKA (aurora kinase A)
- AURKB (aurora kinase B)
- BASP1 (brain abundant membrane attached signal protein 1)
- BIRC5 (baculoviral IAP repeat containing 5)
- CBR3 (carbonyl reductase 3)
- CCNE1 (cyclin E1)
- CD55 (CD55 molecule (Cromer blood group))
- CDC20 (cell division cycle 20)
- CDK7 (cyclin dependent kinase 7)
- CEMIP2 (cell migration inducing hyaluronidase 2)
- CENPE (centromere protein E)
- CFP (complement factor properdin)
- CHI3L1 (chitinase 3 like 1)
- CHI3L2 (chitinase 3 like 2)
- CHST2 (carbohydrate sulfotransferase 2)
- CXCL8 (C-X-C motif chemokine ligand 8)
- ELL2 (elongation factor for RNA polymerase II 2)
- FCGR2C (Fc gamma receptor IIc (gene/pseudogene))
- FZD5 (frizzled class receptor 5)
- GPX3 (glutathione peroxidase 3)
- H2AC6 (H2A clustered histone 6)
- H2BC12 (H2B clustered histone 12)
- H2BC12L (H2B clustered histone 12 like)
- H2BC5 (H2B clustered histone 5)
- HOPX (HOP homeobox)
- ICAM1 (intercellular adhesion molecule 1)
- IER3 (immediate early response 3)
- IER5 (immediate early response 5)
- IGFBP2 (insulin like growth factor binding protein 2)
- IL1R1 (interleukin 1 receptor type 1)
- IRS2 (insulin receptor substrate 2)
- JUNB (JunB proto-oncogene, AP-1 transcription factor subunit)
- KIF20A (kinesin family member 20A)
- LGR5 (leucine rich repeat containing G protein-coupled receptor 5)
- MARCKS (myristoylated alanine rich protein kinase C substrate)
- ME1 (malic enzyme 1)
- NEAT1 (nuclear paraspeckle assembly transcript 1)
- NFIL3 (nuclear factor, interleukin 3 regulated)
- NFKB2 (nuclear factor kappa B subunit 2)
- NFKBIA (NFKB inhibitor alpha)
- PAEP (progestagen associated endometrial protein)
- PAPSS2 (3'-phosphoadenosine 5'-phosphosulfate synthase 2)
- PDGFC (platelet derived growth factor C)
- PLK1 (polo like kinase 1)
- PTX3 (pentraxin 3)
- PYGL (glycogen phosphorylase L)
- RELB (RELB proto-oncogene, NF-kB subunit)
- RHOBTB3 (Rho related BTB domain containing 3)
- ROBO1 (roundabout guidance receptor 1)
- S100A12 (S100 calcium binding protein A12)
- S100P (S100 calcium binding protein P)
- SERPINA1 (serpin family A member 1)
- SERPINF1 (serpin family F member 1)
- SLC2A6 (solute carrier family 2 member 6)
- SLC39A8 (solute carrier family 39 member 8)
- SLC7A11 (solute carrier family 7 member 11)
- SNAI2 (snail family transcriptional repressor 2)
- SOD2 (superoxide dismutase 2)
- STK26 (serine/threonine kinase 26)
- TCTA (T cell leukemia translocation altered)
- TENT5A (terminal nucleotidyltransferase 5A)
- TESC (tescalcin)
- TGFBI (transforming growth factor beta induced)
- THBS1 (thrombospondin 1)
- TIMP1 (TIMP metallopeptidase inhibitor 1)
- TLR4 (toll like receptor 4)
- TNFAIP2 (TNF alpha induced protein 2)
- TNFAIP3 (TNF alpha induced protein 3)
- TNIP1 (TNFAIP3 interacting protein 1)
- TPSAB1 (tryptase alpha/beta 1)
- TPSB2 (tryptase beta 2)
- TREM1 (triggering receptor expressed on myeloid cells 1)
- TUBB4B (tubulin beta 4B class IVb)
- UBE2C (ubiquitin conjugating enzyme E2 C)
- VEGFA (vascular endothelial growth factor A)
- WNT5A (Wnt family member 5A)
- YKT6 (YKT6 vesicular SNARE protein)
- ZIC1 (Zic family zinc finger 1)

Down-regulated or lower (72):
- ADCY1 (adenylate cyclase 1)
- AKR1B10 (aldo-keto reductase family 1 member B10)
- AKR1C1 (aldo-keto reductase family 1 member C1)
- AKR1C2 (aldo-keto reductase family 1 member C2)
- ALCAM (activated leukocyte cell adhesion molecule)
- ANO1 (anoctamin 1)
- APP (amyloid beta precursor protein)
- AQP1 (aquaporin 1 (Colton blood group))
- ASPN (asporin)
- ATP2B4 (ATPase plasma membrane Ca2+ transporting 4)
- BHLHE41 (basic helix-loop-helix family member e41)
- CALR (calreticulin)
- CAMK2N1 (calcium/calmodulin dependent protein kinase II inhibitor 1)
- CLU (clusterin)
- CX3CR1 (C-X3-C motif chemokine receptor 1)
- DSP (desmoplakin)
- EFHD1 (EF-hand domain family member D1)
- ELK3 (ETS transcription factor ELK3)
- ERBB3 (erb-b2 receptor tyrosine kinase 3)
- FLNB (filamin B)
- FOXJ3 (forkhead box J3)
- GABRP (gamma-aminobutyric acid type A receptor subunit pi)
- GALNT12 (polypeptide N-acetylgalactosaminyltransferase 12)
- GPD1L (glycerol-3-phosphate dehydrogenase 1 like)
- GSTA1 (glutathione S-transferase alpha 1)
- HMGA1 (high mobility group AT-hook 1)
- HOXA5 (homeobox A5)
- HSPB1 (heat shock protein family B (small) member 1)
- ITGA6 (integrin subunit alpha 6)
- KLK5 (kallikrein related peptidase 5)
- KRT18 (keratin 18)
- KRT5 (keratin 5)
- LDOC1 (LDOC1 regulator of NFKB signaling)
- LTBP2 (latent transforming growth factor beta binding protein 2)
- MAP1B (microtubule associated protein 1B)
- MEF2C (myocyte enhancer factor 2C)
- MEIS2 (Meis homeobox 2)
- MMP7 (matrix metallopeptidase 7)
- MXI1 (MAX interactor 1, dimerization protein)
- NDRG2 (NDRG family member 2)
- NFIB (nuclear factor I B)
- NQO1 (NAD(P)H quinone dehydrogenase 1)
- NREP (neuronal regeneration related protein)
- NT5DC2 (5'-nucleotidase domain containing 2)
- PBX1 (PBX homeobox 1)
- PDP1 (pyruvate dehydrogenase phosphatase catalytic subunit 1)
- PERP (p53 apoptosis effector related to PMP22)
- PEX11A (peroxisomal biogenesis factor 11 alpha)
- PLAC8 (placenta associated 8)
- PODXL (podocalyxin like)
- PRKCD (protein kinase C delta)
- PROM1 (prominin 1)
- PSMD10 (proteasome 26S subunit, non-ATPase 10)
- PTGIS (prostaglandin I2 synthase)
- RGS5 (regulator of G protein signaling 5)
- RTN1 (reticulon 1)
- SATB1 (SATB homeobox 1)
- SELENOP (selenoprotein P)
- SERPINE1 (serpin family E member 1)
- SH3BGRL3 (SH3 domain binding glutamate rich protein like 3)
- SKAP2 (src kinase associated phosphoprotein 2)
- SLC15A2 (solute carrier family 15 member 2)
- SNAP25 (synaptosome associated protein 25)
- SPDEF (SAM pointed domain containing ETS transcription factor)
- SPP1 (secreted phosphoprotein 1)
- TMEM106B (transmembrane protein 106B)
- TPM2 (tropomyosin 2)
- TRIM2 (tripartite motif containing 2)
- UCP2 (uncoupling protein 2)
- VTCN1 (V-set domain containing T cell activation inhibitor 1)
- VWF (von Willebrand factor)
- ZMIZ1 (zinc finger MIZ-type containing 1)
